# Nitrobenzene-225 mg/kg in CMC-Rat-Kidney-3d

Organism: Rattus norvegicus
Source: Enrichr library DrugMatrix
Set type: genes differentially expressed in rat or human cells and tissues after a compound
Resource: https://ntp.niehs.nih.gov/drugmatrix/

Up-regulated or higher (287):
Cbx6, Acadm, Uqcrc2, Rab11b, Akr7a3, Slc48a1, Ndufb11, Popdc2, Tln1, Kctd6, Sostdc1, Isyna1, Ppp1r1b, Rmdn3, Srrm2, Sec31a, Nherf1, Cdc42bpb, Cyp4a8, Mif, Prph, Wdr83os, Kdelr2, Bdh2, Fkbp11,
Lamtor1, Retsat, Klf15, Rps3a, Mag, Ptpn21, G6pd, Ugp2, Nr0b2, Hand1, RGD1564906, Hspa5, Clec16a, Pbld1, Fxr2, Dcn, Id1, Rnf5, Tacr1, Ldhb, Pold4, Slc2a2, Ethe1, Gsta2, Rab29,
Dock8, Dsp, Glod5, Cryab, Abca2, Hpn, Rbbp7, Abcb6, Plpp2, Tmlhe, Sypl1, Kdelr1, C1qbp, Gclc, Stmp1, G3bp2, Tns1, Srm, Rhoa, Copg1, Marchf6, Hmgn1, Alox15, Hmg20b, Slc40a1,
Vegfa, Pgrmc1, Eps8, Sptbn1, Tmem176a, Nr2f2, Fth1, Rere, Nus1, Chst10, Zmynd8, Gstm1, Gsta3, Pecr, Furin, Cubn, Plec, Rnf19a, Pgam1, Rpl10, Kmo, Ubr4, Dab2ip, Pdk2, Slc22a18, Pnpla2,
Exosc5, Fat1, Folr1, Akr1b15, Coa5, Bzw1, Cyb5a, Bmp4, P4hb, Rarres2, Acox1, Rps15, Rbm39, Lrp2, Hmox1, Mgat3, Ehhadh, Mrps33, Cltc, Nqo1, Cpt1a, Trim28, Abcc4, Zc3h7b, Pacsin2,
Tmem205, Hk1, Usp7, Hnf1b, Srxn1, Id3, Map4k3, Jade1, Pck1, Ldhal1, Tubb4b, Sdcbp, Rps10, Prss8, Adtrp, Camk2n1, Nisch, Ctdsp1, Ldha, Orai1, Ppp1cb, Cth, Cideb, Hibadh, Srsf5,
Ak3, Perp, Btf3, Hmga2, Uso1, Selenof, Nudt18, Polg2, S100a16, Anp32a, Ptgr1, Xylb, Dhtkd1, Fbxw5, Rpl10a, Mrps18b, Sdf2l1, Ermp1, Hnf1a, Tmcc2, Slc38a3, Selenop, Plat, Usp2, Tpt1,
Nipsnap1, Rps11, Ptcd3, Gclm, Lad1, Cyp2e1, Urgcp, Mtarc1, Reep6, Cnpy3, Ctbp1, Stradb, Hcfc1r1, Serp1, Ergic1, Dpp4, Glyatl2, Hspa8, Mrpl17, Pabir1, Ugdh, Mgp, Smim14, Me1, Fhl1,
Kti12, Mrps5, LOC100125365, Decr1, Rad23b, Nudt4, Mgst1, Txn1, Agrn, Gstt3, Top1, Csf2rb, Myh9, Adh1c, Wbp2, Ephx1, Ubl3, Gstp1, Slc22a12, Abhd14b, Nlgn2, Tmed9, Gstt1, Ndufa3, Hipk1,
Pccb, Tst, Rnf10, Sars1, Esd, UGT1A6, Herpud1, Ncln, Larp4b, Golga4, Rap1gap, Tmbim6, Wwc2, Cox19, Gldc, Slc13a2, Mpp1, Litaf, Acaa2, Iars1, Slc27a2, Cuta, Ppif, Kcna2, Abcc2,
Selenbp1, Hrg, Inhbe, Slc6a18, Stt3b, Snx3, Pck2, Osgin1, Acaa1b, Sdhd, Ctsl, Vps51, Prodh1, Mllt6, Pxmp4, Ezr, Gars1, Gamt, Pyroxd2, Inmt, Bpnt1, Cstb, Rpl32, Col4a1, Upb1,
Adora3, Sh3tc2, Slc37a4, Khk, Pef1, Taldo1, Manf, Fam3a, Maf1, Timm13, Minpp1

Down-regulated or lower (313):
Rab11fip3, Smad4, Ube2b, Gpx3, Adipor2, C1qc, Cops2, Acadvl, Anxa1, Atp5mc1, Swi5, Armc10, Atp1b1, Acsm2, Rack1, Ephx2, Ran, Ctsh, Ammecr1l, Nme2, Mtarc2, Mdh2, Pth2r, Slc16a1, Gucy1b2,
Aldh6a1, Psat1, Slc25a30, Prkra, Slc6a8, Abhd17c, Pdcd6ip, Sub1, Zeb1, Srgn, Vdac2, Glul, Apcs, Col6a3, Ndrg1, Lyz2, Nek7, Ptpn11, Idi1, Nedd8, Prdx2, Retreg1, Slc35b4, Acad8, Acsl4,
Cyb5b, Phb2, Aqp7, Bmal1, Pebp1, Ca2, Papss1, Pitpnb, Polr2g, Rida, LOC302085, Actr10, Rheb, Snx2, Enpep, Calb1, Tob2, Mrpl15, C5h1orf210, Ndufb10, Tgoln2, Atp5f1d, Gng13, Nomo1, Ankrd13c,
Atp5pb, Crtap, Rufy1, Rtl8a, Atp6v1a, Htra1, Tmem50a, Mrps23, Ces1c, Cycs, Sdhb, Galnt11, Egf, Klc1, Pah, Cox7a2l, Pts, Eef1b2, Kifc1, Cxcl12, Ndufa10l1, Pkig, Atp6v0b, Slc25a4, LOC100910973,
Atp6v1c1, Tbca, Grhpr, Fmo3, Ube2l3, Psmb10, Arl2bp, Hnrnpk, Pmpca, Iah1, Bud31, Aif1, Ranbp1, Id4, Ltbp4, Itm2c, HIST1H4B, Bend5, Cavin3, Adss2, Prlr, Mrpl28, Ndufb5, Pnrc2, Proc,
Use1, Lactb2, Snw1, Defb1, Trir, Prdx1, Txnip, Uqcrh, Ndfip1, Grem1, Kmt5c, LOC690109, Spp2, Fmc1, Cltrn, Pklr, Fbln5, Ehd1, Haao, Ncbp1, Sert1, Hao2, Zfp638, Cnn3, Emc10,
Hmgn3, Slc19a1, Acy1, Rpl6, Gadd45a, Igsf11, Vps25, Tceal9, Polr2c, Fos, Stmn1, Ndufb7, Pdpk1, Mcee, Wdr13, Atrnl1, Calml4, Odc1, Tnc, Pcolce, Commd8, Tyrobp, Slc7a12, Sod2, Psmd6,
Tsc22d1, Fam98a, Slc7a7, Tagln2, Gbe1, Cggbp1, Eif5, Cryz, Fahd2a, Tmem256, Psmb3, Pnrc1, Echdc2, Klk1b3, Vamp2, Mrps25, Slc22a1, Hnmt, Trim35, Rin2, Fxyd2, Tgm2, Hspbap1, Ndufa5, Nrep,
Cisd1, Mxd4, Tsc22d3, Ndufv2, Zdhhc16, Inpp5f, Rbp1, Eef2, Anapc5, Cox5a, Ube2e2, Dst, Ybx1, Bkgd, Ndufb8, Dus1l, Fgf9, Atp5f1a, Zc3h15-ps3, Igfbp5, Dapk1, H1f0, Cxcl10, Aadat, Cd74,
Fh, Sae1, Lamp1, Samm50, Dstn, Btg2, Mrpl27, Cwc27, Med1, Dpp7, Cx3cl1, Cndp1, Nid2, Sult1c2a, Gc, Dao, Nit2, Psmb7, Nap1l1, Dync1li2, Dusp7, Dnpep, Lmcd1, Ibsp, Psma4,
Slco1a8, Wfdc2, Tagln, Ddc, Rab17, Epcam, Atp5f1c, Slco1a1, Gatm, Spats2, Vapb, Umod, Tmem134, Lgals3bp, Nudt16l1, Kat5, Mal2, Raly, Sod1, Comt, Anapc11, Hsd11b2, Tpm4, Micos10, Selenoh,
Rps6, Eif4g2, Clta, Immt, Sparc, Npc2, LOC103690178, Plac8, Smad5, Rnf130, Psph, Bri3, Cd63, Ccdc47, Hspe1, Lypla1, Slc38a2, Dio1, Cotl1, Calm2, Ctss, Pfdn5, Rpl23, Pgk1, Thada,
Sumo3, Ppfia4, Fbp1, Rpl39, C1h11orf58, Akr1a1, RT1-Da, Hbs1l, Ostf1, Park7, Rps8, Bckdhb, Tff3
